Organism: Homo sapiens
Source: Harmonizome dataset Carcinogenome Chemical Perturbation Carcinogenicity Signatures
Set type: small molecule perturbation
Association: gene-small molecule perturbation associations by differential expression of gene following small molecule perturbation
Measurement: gene expression by L1000 assay

Increased expression (331):
MSRA, HEBP1, FOS, LCN2, GADD45B, ABCC5, CIAO3, ATP11B, CXCR4, SHB, ALAS1, CPSF4, MMP2, DFFA, PPP1R13B, ZFP36, GHR, UBE2L6, TENT4A, PLA2G4A, SLC27A3, FUT1, DDIT4, SMIM40, MLLT11,
MAP7, GFOD1, PMAIP1, SH3BP5, IL1B, BUB1B, CEBPD, SYNE2, BLNK, H2BC21, BAMBI, FZD1, GADD45A, IER3, HSPB1, TMEM109, H2BC12, ID2, TSC22D3, NR1H2, PPDPF, PLP2, PTGS2, TFAP2A, PTPRK,
FAIM, CAPN1, GPC1, NVL, IFNAR1, CTSD, HTRA1, NOTCH1, JUN, PTMS, TCEA2, RTL8A, PIGB, RAB21, NOL3, TIMP2, PIK3CA, DIPK1A, DPYSL3, SRC, TRAPPC6A, IKZF1, AMDHD2, HAO2, GNAI1,
AIRIM, NHERF2, PRKX, HSPA1A, EGR1, PRR15L, PLGLB2, ALDOC, HAT1, SCRN1, ZNF362, H1-2, SOX2, IPO13, STAP1, RGS16, HTATSF1, PROZ, ADGRG1, ITIH1, DLGAP4, CTNND1, UGT1A8, CYP2C8, TESK1,
ARHGDIA, NT5E, SMURF2, HSPA1B, FCHO1, BCL11A, ZNF395, ARL4C, RBM8A, LYN, BHMT, RAB43, EN1, HABP2, CD200R1, AIPL1, TERT, EDN1, ALDOB, MBTD1, KDM8, MSI1, RAI14, INSRR, FAM234B,
PRAMEF10, PTPRC, SBDS, CEP72, AFM, PLG, CNOT3, ERCC5, ETS1, F9, ADGRB2, LDOC1, VAC14, RAC2, PGAP4, MYL9, FAM246A, ONECUT1, CHAC1, WASHC5, MYBL2, EZR, TP53, CEBPZ, SATB1,
SNRPA, SLC6A9, FETUB, FGFR2, ARHGAP8, APCS, ECM1, RNLS, PTH1R, NPRL3, CNGA1, CCDC25, CA7, SDC1, LILRA4, NUP93, KCNA10, CACNA1C, CARMIL1, THSD4, DPYS, TEX14, SLC34A1, PTPN14, GRB10,
STMN3, TES, POLG2, ZG16, RIDA, HUNK, CHRNG, MAMLD1, TMEM40, CRMP1, AP3S1, NCAN, USP53, RIPOR1, AIFM2, GNAT2, SCRN3, EFHD1, STK10, VGLL1, ASIC1, KNG1, PLCG2, CYP4A11, NTRK1,
ANGPTL3, PSENEN, RGCC, RASA3, CRABP2, PCK1, GPLD1, BAD, ATP6V0C, CBFA2T3, CCL2, OXCT1, CD72, ATG10, CAMSAP2, H2AJ, FCRLB, PPIE, XRCC1, ADH1A, FGF18, RB1, FGF23, SMG9, KIRREL1,
SPOCK2, CDKL1, RND1, BNC1, ARHGEF9, OPRK1, ZHX3, EYA3, PTK6, ATP2A3, COL8A2, EPX, PROP1, TBXA2R, GPR18, PTPN1, HSFX2, CAMK1D, H2BC5, IFT54, TEX13A, SLITRK2, RARG, TIMM50, HSD17B6,
SYNGAP1, DENND1B, WRNIP1, NMU, PSMC5, PLA2G2F, KCNB1, PPP2R5E, MYH4, OR10H3, SLC18A2, ZBED2, MKRN3, PTPN7, ADRB2, CD24, ERI3, CLPTM1, PDE9A, PPP1R3C, MPC2, AMELY, BICDL1, ADAM28, SLC4A3,
ZFR2, IGFBP3, CORO1A, CEMP1, ADCYAP1R1, IFT38, LRRK1, HAO1, MMP24OS, TAS2R9, ZNF331, CYP11B2, EXD3, CDIPT, PATJ, NIPSNAP3B, FKBP4, NHLH2, PDE5A, KIAA0408, AMIGO2, AEBP1, ZKSCAN4, TMEM158, THY1,
CLDN14, SYT13, IGFBP5, PON1, KCNB2, CYP39A1, GRIN2A, OR10H1, SCN4A, UGT2B15, CDK5RAP2, AP3B2, UMOD, BTK, IKZF2, MOSPD3, CAB39L, MASP1, MRPL18, MTERF3, XRCC3, GHRH, ADRA2B, L1CAM, FEZF2,
GPR12, BIRC7, TBX6, SOCS2, HCFC1R1, TPD52-MRPS28

Decreased expression (211):
FASTKD5, MYC, NFKBIA, IARS2, TIMM9, ST6GALNAC2, LDHD, NCK1, BLCAP, TLCD3A, C2CD5, PLEKHJ1, GTPBP8, NISCH, TRIB1, B4GAT1, TOP2A, ABCF3, PCCB, ABL1, MRPS2, SUV39H1, RFC2, KEAP1, INTS3,
AKAP8, CDK1, ADO, RBM15B, PPP2R3C, HOXA5, CD320, CDKN2A, DUSP6, LBR, KDM3A, THAP11, ADAM10, TXLNA, SLC2A6, MAP3K4, TCERG1, CASC3, SACM1L, NNT, CASP3, PIK3R4, SPAG4, NUP85, VGLL4,
DUSP14, CYTH1, SKIC2, SLC19A2, KIAA0232, IDH1, RBM7, SUCO, POLR2B, NKAPD1, ADI1, RPS6KC1, BTBD3, CDKN1B, URB2, AFG3L2, CGRRF1, DAG1, GABPB1, HAPSTR1, BNIP3L, GOLGA7, CAPN7, TATDN2, TMEM33,
THAP12, PRKCD, COQ10B, ZNF106, RBM14-RBM4, ZMIZ1, NRIP1, TMEM168, ATP1B1, TMEM165, TM9SF3, MED28, GSTT2B, ENDOG, SP3, PRUNE1, RNF4, ZDHHC6, TCTN1, NLRP2B, BTBD1, ASDURF, PIP4K2B, YTHDF3, EMID1,
MARCKSL1, MGA, PSRC1, MAT2A, DOLK, PCNA, SLC35A1, MAPK6, CCNA2, RBM15, DNAJC10, TWF2, ZNF318, ATMIN, MELK, ERO1A, UTP3, MINDY1, MYLK, AGL, SNIP1, AREL1, PSMB10, MUL1, GRSF1,
BST2, ZW10, CWC25, FRYL, ANKRD17, SETX, G3BP1, PRPF38B, NPTN, CENPN, GOLT1B, SEC23A, HNRNPH2, SYNGR3, TMED1, LOC124907090, SLC33A1, NFIL3, SDHD, SACS, SLC35D2, IFT88, MAP2K4, MIS12, TMX1,
UBE3C, AKAP11, TOR1A, STARD13, SIRAL2, HMGXB4, RBM12, TMEM115, KHDC4, ARGLU1, NEK4, HMG20B, CDK6, DENND4B, KLHL9, NPR2, GAS7, BCL10, RBBP4, ZFYVE16, POLA1, KLHDC2, SLIRP, ELF2, MNAT1,
PLP1, ZNF518A, TRIB3, IQGAP2, ACBD3, NUP54, ARID4B, PDIA2, UBIAD1, CRYZ, TASOR2, SMG8, RGS2, SELENOT, DCK, RCHY1, SPPL2A, SPTLC1, SHOC2, TM9SF2, GDE1, LAMTOR3, ZNF140, SSUH2, ALG6,
CHSY1, DLAT, SCAF8, GGNBP2, FBXO34, RELN, ZCCHC24, FAT1, PANX1, RBM4, PLAGL2

Gene list: CRCGN014_HEPG2_24H:D03
3-chloro-4-(dichloromethyl)-5-hydroxy-2(5h)-furanone 41.0 um perturbation at 24 h in HEPG2 (Carcinogenome)
